Organism: Homo sapiens
Source: Harmonizome dataset LINCS L1000 CMAP Signatures of Differentially Expressed Genes for Small Molecules
Set type: small molecule perturbation
Association: gene-small molecule associations by differential expression of gene following small molecule perturbation
Measurement: gene expression by L1000 assay

Increased expression (38):
- STK17A (serine/threonine kinase 17a)
- ENO1 (enolase 1)
- BNIP3L (BCL2 interacting protein 3 like)
- SEL1L3 (SEL1L family member 3)
- IDS (iduronate 2-sulfatase)
- ALDOC (aldolase, fructose-bisphosphate C)
- PPDPF (pancreatic progenitor cell differentiation and proliferation factor)
- RGS2 (regulator of G protein signaling 2)
- PPBP (pro-platelet basic protein)
- DDIT4 (DNA damage inducible transcript 4)
- BNIP3 (BCL2 interacting protein 3)
- NRN1 (neuritin 1)
- ACKR3 (atypical chemokine receptor 3)
- KRT17 (keratin 17)
- SPAG4 (sperm associated antigen 4)
- IGFBP3 (insulin like growth factor binding protein 3)
- PFKFB3 (6-phosphofructo-2-kinase/fructose-2,6-biphosphatase 3)
- PSD3 (pleckstrin and Sec7 domain containing 3)
- IL32 (interleukin 32)
- SLC16A3 (solute carrier family 16 member 3)
- HILPDA (hypoxia inducible lipid droplet associated)
- CXCL14 (C-X-C motif chemokine ligand 14)
- ECM1 (extracellular matrix protein 1)
- SLC2A3 (solute carrier family 2 member 3)
- MN1 (MN1 proto-oncogene, transcriptional regulator)
- WIF1 (Wnt inhibitory factor 1)
- RGS1 (regulator of G protein signaling 1)
- RPS11 (ribosomal protein S11)
- PDGFA (platelet derived growth factor subunit A)
- RHOB (ras homolog family member B)
- PFKP (phosphofructokinase, platelet)
- SF3A2 (splicing factor 3a subunit 2)
- MAFF (MAF bZIP transcription factor F)
- SYNM (synemin)
- ADM (adrenomedullin)
- ENO2 (enolase 2)
- TPD52L1 (TPD52 like 1)
- NDRG1 (N-myc downstream regulated 1)

Decreased expression (9):
COL1A1, COL5A2, GULP1, MAF, MXRA5, OAT, PEG3, SPON1, TCF4

Gene set: BRD-K33882852_ZK 93423_PC3_24.0_h_10.0_um
